Hypoxia-related Gene Module From Cerebral Cortex PMID18849986
Mus musculus, Enrichr library HDSigDB Mouse 2021

Study: PMID:18849986
Set type: gene signatures collected for Huntington's disease research
Resource: https://www.hdinhd.org/

Genes (42):
- Btg2 (BTG anti-proliferation factor 2)
- Cks2 (CDC28 protein kinase regulatory subunit 2)
- Junb (jun B proto-oncogene, AP-1 transcription factor subunit)
- Per1 (period circadian clock 1)
- Atp1b3 (ATPase, Na+/K+ transporting, beta 3 polypeptide)
- Rps6ka1 (ribosomal protein S6 kinase A1)
- Ier2 (immediate early response 2)
- Ptgs2 (prostaglandin-endoperoxide synthase 2)
- Hspa1l (heat shock protein 1-like)
- Klf4 (Kruppel-like transcription factor 4 (gut))
- Hspd1 (heat shock protein 1 (chaperonin))
- Gadd45b (growth arrest and DNA-damage-inducible 45 beta)
- Gem (GTP binding protein overexpressed in skeletal muscle)
- Tfrc (transferrin receptor)
- Bhlhe40 (basic helix-loop-helix family, member e40)
- Dnajb1 (DnaJ heat shock protein family (Hsp40) member B1)
- Ccnl1 (cyclin L1)
- Hspa1a (heat shock protein family A (Hsp70) member 1A)
- Hspa1b (heat shock protein family A (Hsp70) member 1B)
- Dusp1 (dual specificity phosphatase 1)
- Eif4a3l1 (eukaryotic translation initiation factor 4A3 like 1)
- Maff (Maf bZIP transcription factor F)
- Sat1 (spermidine/spermine N1-acetyl transferase 1)
- Fos (Fos proto-oncogene, AP-1 transcription factor subunit)
- Gla (galactosidase, alpha)
- Ccnh (cyclin H)
- Hes1 (hes family bHLH transcription factor 1)
- Ube3b (ubiquitin protein ligase E3B)
- Egr1 (early growth response 1)
- Apold1 (apolipoprotein L domain containing 1)
- Ppp1r15a (protein phosphatase 1, regulatory subunit 15A)
- Rgs2 (regulator of G-protein signaling 2)
- Adamts1 (ADAM metallopeptidase with thrombospondin type 1 motif 1)
- Jun (Jun proto-oncogene, AP-1 transcription factor subunit)
- Ier5 (immediate early response 5)
- Nr4a1 (nuclear receptor subfamily 4, group A, member 1)
- Atf3 (activating transcription factor 3)
- Ccn1 (cellular communication network factor 1)
- Zwint (ZW10 interactor)
- Nr4a2 (nuclear receptor subfamily 4, group A, member 2)
- Sik1 (salt inducible kinase 1)
- Egr4 (early growth response 4)
